Organism: Homo sapiens
Source: Enrichr library LINCS L1000 Chem Pert
Set type: genes differentially expressed after treatment with a drug or compound
Resource: https://clue.io/

Up-regulated or higher (77):
AASS, ADCY2, ADH5, AKAP9, ALDOB, AMZ2, ANKRD12, ANXA2P1, ANXA2P2, ARHGAP12, ASRGL1, ATP6V1E1, B3GALT1, BNC2, BRCA2, C11ORF48, C2CD5, C5, CASKIN2, CCKAR, CCL25, CD40, CD81, CDH3, CDHR1,
CEP76, CLDN7, CLN3, CRBN, DICER1, DTL, DYNC2LI1, EIF3M, ELAC2, EMILIN1, ENSA, EP300, EPOR, ERAP1, ERG, ERGIC3, ERLIN1, ESR1, FAM149B1, FBXL12, FOXC2, HSP90B1, HSPH1, IGHM, INVS,
KCND3, KIRREL1, LOC100170939, LOXL1, LYRM1, MELK, METTL4, MIA2, NFIB, NOC2L, PKP3, PRAF2, PSMF1, PTK2B, RITA1, RNF34, RPAP1, SH3BP5, SMNDC1, SPACA9, SPATA6, SYNGR3, TBC1D1, TLCD3A, TMEM258,
TRIM13, ZNF586

Down-regulated or lower (33):
- ADAMTS7 (ADAM metallopeptidase with thrombospondin type 1 motif 7)
- ANO10 (anoctamin 10)
- ARID3B (AT-rich interaction domain 3B)
- BZW1 (basic leucine zipper and W2 domains 1)
- CCDC33 (coiled-coil domain containing 33)
- CCDC40 (coiled-coil domain 40 molecular ruler complex subunit)
- CDC42 (cell division cycle 42)
- COPB2 (coat protein complex I subunit beta 2)
- COX7C (cytochrome c oxidase subunit 7C)
- CRYZL1 (crystallin zeta like 1)
- CTNNA1 (catenin alpha 1)
- DCP1A (decapping mRNA 1A)
- DPY19L2P2 (DPY19L2 pseudogene 2)
- EGFR (epidermal growth factor receptor)
- ENPP4 (ectonucleotide pyrophosphatase/phosphodiesterase 4)
- FMO2 (flavin containing dimethylaniline monoxygenase 2)
- G6PC2 (glucose-6-phosphatase catalytic subunit 2)
- H4C4 (H4 clustered histone 4)
- HNF4A (hepatocyte nuclear factor 4 alpha)
- IDH3A (isocitrate dehydrogenase (NAD(+)) 3 catalytic subunit alpha)
- KNOP1 (lysine rich nucleolar protein 1)
- MTCL1 (microtubule crosslinking factor 1)
- NPAS2 (neuronal PAS domain protein 2)
- NRAS (NRAS proto-oncogene, GTPase)
- NUDT7 (nudix hydrolase 7)
- P2RY14 (purinergic receptor P2Y14)
- P2RY2 (purinergic receptor P2Y2)
- PGRMC1 (progesterone receptor membrane component 1)
- RBCK1 (RANBP2-type and C3HC4-type zinc finger containing 1)
- SEC61A2 (SEC61 translocon subunit alpha 2)
- SNTB2 (syntrophin beta 2)
- YRDC (yrdC N6-threonylcarbamoyltransferase domain containing)
- ZNF451 (zinc finger protein 451)

Gene list: CPC006 MCF7 6H-BRD-K56411643-10.0
